Gene list: CPC017 MCF7 24H-jte 013-10.0
Species: Homo sapiens
Database: Enrichr library LINCS L1000 Chem Pert
Set type: genes differentially expressed after treatment with a drug or compound
Resource: https://clue.io/

Up-regulated or higher (24):
- B4GALT1 (beta-1,4-galactosyltransferase 1)
- CPNE6 (copine 6)
- URI1 (URI1 prefoldin like chaperone)
- OLFML2B (olfactomedin like 2B)
- DEFB1 (defensin beta 1)
- ASB4 (ankyrin repeat and SOCS box containing 4)
- DNTTIP2 (deoxynucleotidyltransferase terminal interacting protein 2)
- DCAF8 (DDB1 and CUL4 associated factor 8)
- GYS1 (glycogen synthase 1)
- EIF4B (eukaryotic translation initiation factor 4B)
- SNCA (synuclein alpha)
- TGM1 (transglutaminase 1)
- FAM13B (family with sequence similarity 13 member B)
- ASRGL1 (asparaginase and isoaspartyl peptidase 1)
- IL16 (interleukin 16)
- IDH2 (isocitrate dehydrogenase (NADP(+)) 2)
- CRTC3 (CREB regulated transcription coactivator 3)
- H2BC8 (H2B clustered histone 8)
- ADH5 (alcohol dehydrogenase 5 (class III), chi polypeptide)
- CRY2 (cryptochrome circadian regulator 2)
- FBXO11 (F-box protein 11)
- C2CD5 (C2 calcium dependent domain containing 5)
- GOLGA8A (golgin A8 family member A)
- GRID2 (glutamate ionotropic receptor delta type subunit 2)

Down-regulated or lower (16):
- ITPR2 (inositol 1,4,5-trisphosphate receptor type 2)
- ABHD2 (abhydrolase domain containing 2, acylglycerol lipase)
- BTD (biotinidase)
- PCLAF (PCNA clamp associated factor)
- NPAS2 (neuronal PAS domain protein 2)
- CHAC1 (ChaC glutathione specific gamma-glutamylcyclotransferase 1)
- HADHA (hydroxyacyl-CoA dehydrogenase trifunctional multienzyme complex subunit alpha)
- CACNB2 (calcium voltage-gated channel auxiliary subunit beta 2)
- COPS7B (COP9 signalosome subunit 7B)
- SMYD3 (SET and MYND domain containing 3)
- COPS8 (COP9 signalosome subunit 8)
- TAPBPL (TAP binding protein like)
- CDKN1A (cyclin dependent kinase inhibitor 1A)
- DRAM1 (DNA damage regulated autophagy modulator 1)
- MTCL1 (microtubule crosslinking factor 1)
- FN1 (fibronectin 1)
